Organism: Homo sapiens
Source: Harmonizome dataset CMAP Signatures of Differentially Expressed Genes for Small Molecules
Set type: small molecule perturbation
Association: gene-small molecule associations by differential expression of gene following small molecule perturbation
Measurement: gene expression by microarray

Increased expression (97):
AHI1 ANGPTL2 ANK2 APC2 ATP1A3 ATP6V0A2 ATP8A2 AVIL B3GNT4 BAZ2A C6 CACNA1I CCR2 CFAP74 CHRNB2 CLEC7A COL7A1 CREBZF CRHR2 CYBA CYP19A1 DCLK2 DCTN2 DHRS12 DSCC1
DUSP1 ELOA2 EPS8L1 FBXO21 FLJ11710 FZR1 GFI1 GGT1 GPC3 GPD2 GPR27 GRIK2 GRM8 GTPBP1 H2AC4 HAAO HR HTR1F ITPR2 KAZN KIR2DL3 MC5R MEF2D MEOX1 MINDY1
MMP11 MST1L MT4 MYL4 MYO15A MYO9B MYT1 NPTXR NR0B2 NR4A2 NR5A2 NRP1 OBSCN ODAD2 ODAM OVOL1 PDE6C PGAM2 PIK3R5 PLA2G1B PLXDC1 PMFBP1 PRUNE2 PTEN QTMAN
R3HCC1L RAB26 RAB5C RDH5 RHEB RYR3 SERHL2 SERPINB13 SFTPB SLC1A1 SLC28A1 SOCS7 SPANXC SPHK2 THNSL1 TLX1 TP53 TTLL5 TXK ULBP1 ZBED2 ZBTB7A

Decreased expression (99):
SMG1, SCGB2A2, ALPK1, NUS1P3, RAB3IL1, ZBTB22, C1orf105, TPK1, IFI6, B3GNT2, LIMD2, MTA2, LIG4, DBNDD1, RNF122, FAM120C, IMPACT, H1-3, ZNF611, NEK11, MAGEA5P, PDZK1, MFGE8, TMA16, SMO,
PREX2, JAM3, CLK1, ZNF749, LRP5L, DNAJC3, ABCA7, PAQR4, IRAK4, LINC00260, FANCE, ZNF264, CXCL3, TFCP2L1, ASPSCR1, STAG3L4, AMDHD2, MBTPS2, SLC20A2, GNL3LP1, FURIN, PRAMEF11, EPHX2, GMEB1, ZMAT5,
ZNF76, F3, CYP2R1, WFDC2, ADAMTS3, UNC119, TLR2, WDR4, RABL6, PIM2, PGPEP1, RNF170, SAMD9, GRPR, MPI, FGL1, COX6A2, CHST8, FANCC, PGP, PRF1, CES3, MRM1, ZFP30, H4C3,
SRD5A3, PWAR5, FBXL7, PGCKA1, RPA4, ZNF329, EDC4, ZNF552, ALKBH4, SLC46A3, PICK1, MRPL44, RESF1, LOC100286895, FRS3, AMT, DMBT1, RPRM, CISH, HERC4, DNAAF2, CCNT1, USP20, SLC68A1

Set: Prestwick-685-3683
